Organism: Homo sapiens
Source: Enrichr library LINCS L1000 Chem Pert
Set type: genes differentially expressed after treatment with a drug or compound
Resource: https://clue.io/

Up-regulated or higher (46):
ZNF329, NPEPL1, PTK2B, AASS, PAX8, ADH5, CCKAR, ABCA4, SYNGR3, CDC14B, EDA, EDA2R, CRBN, HSPH1, C2CD5, CASKIN2, ZNF586, BSPRY, COPS8, CLN3, MELK, SOX11, PKLR, POLD4, ERLIN1,
ABR, ATP6V1E1, ANKRD12, CDHR1, CD81, DICER1, EP300, NREP, SMNDC1, APEH, HSP90B1, CDH3, HOMER2, CEP97, RITA1, ASRGL1, IGHM, PHGDH, DNMT1, CAPRIN1, APAF1

Down-regulated or lower (35):
- ABCG1 (ATP binding cassette subfamily G member 1)
- ACSBG1 (acyl-CoA synthetase bubblegum family member 1)
- ACYP2 (acylphosphatase 2)
- ARID5B (AT-rich interaction domain 5B)
- ATF1 (activating transcription factor 1)
- AURKA (aurora kinase A)
- BAIAP2 (BAR/IMD domain containing adaptor protein 2)
- BBS10 (Bardet-Biedl syndrome 10)
- BMP7 (bone morphogenetic protein 7)
- CALM1 (calmodulin 1)
- CDC14B (cell division cycle 14B)
- CENPS (centromere protein S)
- CHMP1B (charged multivesicular body protein 1B)
- CHN2 (chimerin 2)
- CTRB2 (chymotrypsinogen B2)
- DLEC1 (DLEC1 cilia and flagella associated protein)
- DLGAP1 (DLG associated protein 1)
- DNAJC1 (DnaJ heat shock protein family (Hsp40) member C1)
- EGFR (epidermal growth factor receptor)
- ETV5 (ETS variant transcription factor 5)
- FAIM (Fas apoptotic inhibitory molecule)
- GYPA (glycophorin A (MNS blood group))
- HESX1 (HESX homeobox 1)
- HMGN2 (high mobility group nucleosomal binding domain 2)
- KIF5C (kinesin family member 5C)
- LPGAT1 (lysophosphatidylglycerol acyltransferase 1)
- LSM14A (LSM14A mRNA processing body assembly factor)
- NOS3 (nitric oxide synthase 3)
- NRP1 (neuropilin 1)
- PPIL2 (peptidylprolyl isomerase like 2)
- RAB11FIP2 (RAB11 family interacting protein 2)
- RASGRF1 (Ras protein specific guanine nucleotide releasing factor 1)
- RRN3 (RNA polymerase I transcription factor RRN3)
- STAT5B (signal transducer and activator of transcription 5B)
- ZNF821 (zinc finger protein 821)

Set: CPC014 PC3 6H-BRD-A25337146-10.0
